# AC-93-OJ74_1uM

Organism: Homo sapiens
Source: Harmonizome dataset NIBR DRUG-seq U2OS MoA Box Gene Expression Profiles
Set type: drug perturbation
Association: gene-drug perturbation associations by differential expression of gene following drug perturbation
Measurement: gene expression by RNA-seq

Dose=1uM, Coumestrol, Estrogen Receptor (ER) alpha Ligands;Estrogen Receptor (ER) beta Ligands;AGE Inhibitors (Maillard's Reaction Inhibitors) targeting ESR1, ESR2 (Novartis, 5281707)

Increased expression (7):
- RPL32 (ribosomal protein L32)
- SLC22A2 (solute carrier family 22 member 2)
- SERP1 (stress associated endoplasmic reticulum protein 1)
- MYL6 (myosin light chain 6)
- UBE2C (ubiquitin conjugating enzyme E2 C)
- NTMT1 (N-terminal Xaa-Pro-Lys N-methyltransferase 1)
- SHISA7 (shisa family member 7)

Link: https://pubchem.ncbi.nlm.nih.gov/compound/5281707
